Organism: Homo sapiens
Source: ChEA3 benchmark signatures
Content: genes that go up after a single transcription factor is knocked out, knocked down or overexpressed (GEO study)

Genes (378):
A2M, ABCC2, ABCC5, ACSL1, ACTB, ACTN4, ACTR1A, ACTR2, ADAM28, ADRM1, ADSL, AHNAK, AHR, AKAP12, AKIRIN1, AMACR, AMPD2, ANKRD13C, ANKRD28, ANKRD52, ANXA2, AP1B1, AP2B1, APCDD1, ARF4,
ARHGDIA, ARPC4, ASPNAT, ASXL1, ATG9A, ATIC, ATP13A2, ATP5F1A, ATP5F1B, ATP5F1E, ATP5PB, ATP6V0E2, ATXN7L3B, AXIN2, BAG6, BAMBI, BECN1, BMPR2, BRAT1, BSG, BTBD3, BTN3A3, C1QBP, CALD1, CALM2,
CALR, CAP1, CAPZA1, CAPZB, CAV1, CBLB, CCN2, CD164, CDC37, CDC42, CDC42EP3, CDK2AP1, CDK6, CDKN1B, CEMIP2, CERK, CFL1, CHMP1B, CLTC, COL9A3, COPA, COPB2, CPEB2, CSDE1, CSNK1A1,
CTNNA1, CTNNB1, CTSB, CTSZ, CYB5R3, CYTH3, DAAM2, DACT1, DDB1, DDOST, DDX5, DHCR24, DLEC1, DNPEP, DST, DSTN, DSTYK, DUS1L, DYNC1H1, DYNLRB1, EEF1A1, EEF2, EFCAB14, EID1, EIF3B,
EIF3C, EIF3CL, EIF3L, EIF4B, EIF4G1, EIF4G2, EIF4H, EIF5A, ENTPD6, EPB41L3, ETV1, EWSR1, EXOC3, FAHD2B, FAM168B, FAM171B, FAM234A, FAT1, FKBP1A, FLNA, FN1, FSCN1, FTH1, FURIN, GAK,
GAPDH, GIPC1, GNAS, GNB1, GNG11, GNS, GOLGB1, GOT2, GPR161, GPRC5B, HDLBP, HECTD1, HMG20B, HMGA2, HNRNPA2B1, HNRNPDL, HNRNPK, HSBP1, HSD17B10, HTN1, HYCC1, ID3, IER3, INTS1, IPO5,
IQCE, IRAK1, IRS2, ITGA6, ITGAV, ITGB1, ITGB5, ITM2A, ITPA, ITPR1, ITPR2, ITPRIPL2, KAT2B, KIF3B, KIRREL1, KIT, KLHL21, LAMA1, LAMB1, LAMP1, LARP1, LGALS3BP, LIMA1, LIMK2, LITAF,
LMNA, LMO4, LONRF1, LPP, LRRFIP2, LUC7L3, LYPLA2, M6PR, MAGEA4, MAGEB2, MAP4K4, MARCKS, MAT2A, MAVS, MAZ, MCFD2, MEF2C, MFSD12, MIMS2, MORF4L1, MRFAP1, MRPL3, MSN, MT-CO1, MT-ND4,
MTPN, MTUS1, MYH9, MYL12B, MYL6, MYO10, MYO1D, NACA, NACC2, NAP1L1, NCDN, NCLN, NCOA4, NCSTN, NDUFS5, NDUFV2, NKD1, NOC2L, NONO, NQO1, NR4A1, NRAS, NUDT3, NUDT4, OGT,
PABPC1, PACS1, PDAP1, PDCD6, PDE3A, PDE5A, PDK4, PEG10, PEX26, PGAP6, PHLDA1, PIK3R2, PLBD2, PLOD3, PLPPR3, PLXNC1, POLR2A, PON2, PPFIBP1, PPIB, PPP2R1A, PPP6R1, PRKD3, PROS1, PRUNE2,
PSMB2, PSMB4, PSMD4, PTAR1, PTEN, PTGFRN, QKI, QPRT, RAB31, RAB3B, RAB5C, RACK1, RCN1, RCN2, REPIN1, RERE, RHOBTB1, ROCK2, RPL13A, RPL28, RPL37, RPL4, RPL41, RPL5, RPL6,
RPLP0, RPLP1, RPN2, RPS11, RPS27A, S100A9, SASH1, SBF1, SCARB2, SDCBP, SEC22B, SEC31A, SEC61A1, SECISBP2L, SELENOI, SEMA4C, SEPTIN6, SERINC3, SERPINE2, SET, SF3A1, SF3B1, SF3B2, SFT2D2, SH3GL1,
SHC4, SLC1A4, SLC1A5, SLC25A3, SLC25A6, SLC2A1, SLC3A2, SLC45A2, SLC6A17, SLC7A1, SLC7A11, SLC7A5, SMPD1, SND1, SNRPB2, SNX1, SNX13, SNX17, SNX9, SORBS1, SORBS2, SORT1, SOX5, SPARC, SPATS2L,
SPG21, SPRED1, SPRY4, SPTAN1, SPTBN1, SRP14, SRPRA, SRSF2, SRSF5, SSH1, SSR2, ST3GAL4, STXBP1, SUPT5H, SZRD1, TARDBP, TFRC, TLN1, TMED4, TMEM167A, TMEM184B, TMEM230, TMEM59, TNFRSF14, TOMM20,
TPM3, TPPP, TRIB1, TRIM2, TTYH3, TUFM, TXNRD1, UBA1, UBC, UQCRC2, URM1, USP5, USP53, USP9X, UTP20, VARS1, VCP, VGLL4, WASF2, WLS, XRCC5, XRCC6, YWHAB, YWHAE, YWHAH,
YWHAQ, YWHAZ, ZC3H7A

Experiment: MITF KD 501MEL HUMAN GSE61966 RNASEQ UP
